Organism: Homo sapiens
Source: Harmonizome dataset Carcinogenome Chemical Perturbation Carcinogenicity Signatures
Set type: small molecule perturbation
Association: gene-small molecule perturbation associations by differential expression of gene following small molecule perturbation
Measurement: gene expression by L1000 assay

Increased expression (31):
STK10, RELB, SNAP25, INPP4B, LCN2, PPARG, ST3GAL5, RAB11FIP1, COPS7A, MAP7, PLSCR3, DDX42, CEMIP2, CCNF, TSLIG3A, MARCKS, PLXNC1, IKBKE, GPATCH8, DCUN1D4, ZNF318, CPZ, INPP5F, CSH2, MTCL1,
GNAI1, SCGN, COQ3, RIN3, ATP6V1B2, S100A1

Decreased expression (20):
- ADI1 (acireductone dioxygenase 1)
- GNAS (GNAS complex locus)
- IARS2 (isoleucyl-tRNA synthetase 2, mitochondrial)
- HSD17B11 (hydroxysteroid 17-beta dehydrogenase 11)
- DHRS7 (dehydrogenase/reductase 7)
- CCNB2 (cyclin B2)
- ALDH7A1 (aldehyde dehydrogenase 7 family member A1)
- CCDC86 (coiled-coil domain containing 86)
- UGDH (UDP-glucose 6-dehydrogenase)
- GDF15 (growth differentiation factor 15)
- EIF5 (eukaryotic translation initiation factor 5)
- IFRD2 (interferon related developmental regulator 2)
- FLNB (filamin B)
- REEP5 (receptor accessory protein 5)
- FBXL12 (F-box and leucine rich repeat protein 12)
- ICAM4 (intercellular adhesion molecule 4 (Landsteiner-Wiener blood group))
- NRIP1 (nuclear receptor interacting protein 1)
- CHEK1 (checkpoint kinase 1)
- LOC114841035 (uncharacterized LOC114841035)
- GRPEL1 (GrpE like 1, mitochondrial)

Gene list: CRCGN013_HEPG2_24H:J24
CH-223191 0.66 um perturbation at 24 h in HEPG2 (Carcinogenome)
